Gene set: BRD-K05396879_15-delta prostaglandin J2_HT29_6.0_h_10.0_um
Species: Homo sapiens
Database: Harmonizome dataset LINCS L1000 CMAP Signatures of Differentially Expressed Genes for Small Molecules
Set type: small molecule perturbation
Association: gene-small molecule associations by differential expression of gene following small molecule perturbation
Measurement: gene expression by L1000 assay

Increased expression (41):
- CDKN1A (cyclin dependent kinase inhibitor 1A)
- ME1 (malic enzyme 1)
- SLC7A11 (solute carrier family 7 member 11)
- NQO1 (NAD(P)H quinone dehydrogenase 1)
- FOSL1 (FOS like 1, AP-1 transcription factor subunit)
- CYP1A1 (cytochrome P450 family 1 subfamily A member 1)
- CA1 (carbonic anhydrase 1)
- KANK1 (KN motif and ankyrin repeat domains 1)
- IGKV4-1 (immunoglobulin kappa variable 4-1)
- HSPH1 (heat shock protein family H (Hsp110) member 1)
- ELOVL6 (ELOVL fatty acid elongase 6)
- POPDC3 (popeye domain cAMP effector 3)
- SQSTM1 (sequestosome 1)
- MYC (MYC proto-oncogene, bHLH transcription factor)
- FTH1 (ferritin heavy chain 1)
- TUBB2B (tubulin beta 2B class IIb)
- PLIN2 (perilipin 2)
- CA12 (carbonic anhydrase 12)
- PPIF (peptidylprolyl isomerase F)
- 1060P11.3
- CEBPA (CCAAT enhancer binding protein alpha)
- ALDH3A1 (aldehyde dehydrogenase 3 family member A1)
- AKR1C1 (aldo-keto reductase family 1 member C1)
- HMOX1 (heme oxygenase 1)
- IGKV1-5 (immunoglobulin kappa variable 1-5)
- RET (ret proto-oncogene)
- CHI3L2 (chitinase 3 like 2)
- DDX10 (DEAD-box helicase 10)
- BHLHE40 (basic helix-loop-helix family member e40)
- HSPA6 (heat shock protein family A (Hsp70) member 6)
- SPARCL1 (SPARC like 1)
- HSPA1A (heat shock protein family A (Hsp70) member 1A)
- TKT (transketolase)
- GCLC (glutamate-cysteine ligase catalytic subunit)
- GCLM (glutamate-cysteine ligase modifier subunit)
- BAG3 (BAG cochaperone 3)
- IGHD (immunoglobulin heavy constant delta)
- TXNRD1 (thioredoxin reductase 1)
- CLU (clusterin)
- AKR1C2 (aldo-keto reductase family 1 member C2)
- JUN (Jun proto-oncogene, AP-1 transcription factor subunit)

Decreased expression (19):
TMEM123 ARID5B SLC12A2 ERBB2 BST2 SOX4 AOX1 CADM1 TM4SF4 RGS2 UXT MBNL2 PROM1 CYP3A5 TNFSF10 S100P CRIP1 KRT18 CD24
